Organism: Homo sapiens
Source: Harmonizome dataset Tahoe Therapeutics Tahoe 100M Perturbation Atlas
Set type: drug perturbation
Association: gene-drug perturbation associations by differential expression of gene following drug perturbation
Measurement: gene expression by RNA-seq

Increased expression (100):
NAMPT, HIF1A, CRIM1, ANKRD28, PRRC2C, ELL2, GALNT2, RNF145, GPCPD1, NPM1, NEK7, CTNNB1, PELI1, ARRDC3, OGA, PCBP2, HELZ, SVIL, WAC, SIRT1, RAB8B, MT2A, XPO1, YWHAG, RBM25,
APP, ZNRF1, STAT3, SMG7, NUP58, DHX15, CAB39, UBAP2L, WDR26, CTNND1, SIK3, YBX3, TM9SF3, SPTBN1, NFAT5, CHD1, KCNK1, MAP3K9, NCKAP1, UGCG, ACTR3, CUL3, ATP2B4, PLPP3, ITGB1,
STRN3, EIF3H, PPP2R2A, SUPT5H, FHIP1A, PABPC1, GPHN, HNRNPH3, LPCAT1, NOP58, PALS2, NFKBIA, RBM33, VAPA, FAM168B, SUCO, PPP3R1, SPRED2, VIRMA, B4GALT5, CPEB2, TGFBR2, RAB18, CORO1C, TNRC6A,
NFKB1, ELF2, XPR1, FNDC3A, DHX9, ARGLU1, TENT2, EIF3A, WDR43, PTBP2, PSME4, ORC4, YY1AP1, AHR, SERINC1, HERC1, GIGYF2, MNAT1, ANKRD17, ENAH, PPME1, AGFG1, SREK1, ZNF292, HOMER2

Decreased expression (100):
- NRG1 (neuregulin 1)
- FN1 (fibronectin 1)
- PTGS2 (prostaglandin-endoperoxide synthase 2)
- HMGA2 (high mobility group AT-hook 2)
- CYP1B1 (cytochrome P450 family 1 subfamily B member 1)
- SQSTM1 (sequestosome 1)
- GAPDH (glyceraldehyde-3-phosphate dehydrogenase)
- HSP90B1 (heat shock protein 90 beta family member 1)
- ITGA1 (integrin subunit alpha 1)
- ASPH (aspartate beta-hydroxylase)
- PTMA (prothymosin alpha)
- TMSB10 (thymosin beta 10)
- GLIS3 (GLIS family zinc finger 3)
- PLIN2 (perilipin 2)
- EFNA5 (ephrin A5)
- GBE1 (1,4-alpha-glucan branching enzyme 1)
- P4HB (prolyl 4-hydroxylase subunit beta)
- RAI14 (retinoic acid induced 14)
- PHLDA1 (pleckstrin homology like domain family A member 1)
- IFI27 (interferon alpha inducible protein 27)
- SYT1 (synaptotagmin 1)
- ITGA2 (integrin subunit alpha 2)
- MRPS6 (mitochondrial ribosomal protein S6)
- FTL (ferritin light chain)
- HLA-B (major histocompatibility complex, class I, B)
- SLC5A3 (solute carrier family 5 member 3)
- S100A6 (S100 calcium binding protein A6)
- FTH1 (ferritin heavy chain 1)
- GRB10 (growth factor receptor bound protein 10)
- TMSB4X (thymosin beta 4 X-linked)
- CANX (calnexin)
- STC2 (stanniocalcin 2)
- KCNMA1 (potassium calcium-activated channel subfamily M alpha 1)
- NDRG1 (N-myc downstream regulated 1)
- TRIO (trio Rho guanine nucleotide exchange factor)
- ZFP36L1 (ZFP36 like 1 zinc finger CCCH-type)
- VCL (vinculin)
- LIMCH1 (LIM and calponin homology domains 1)
- VIM (vimentin)
- ACTG1 (actin gamma 1)
- HIPK2 (homeodomain interacting protein kinase 2)
- AEBP2 (AE binding protein 2)
- HSPA5 (heat shock protein family A (Hsp70) member 5)
- ENO2 (enolase 2)
- AKAP12 (A-kinase anchoring protein 12)
- INTS6 (integrator complex subunit 6)
- SCD (stearoyl-CoA desaturase)
- CADM1 (cell adhesion molecule 1)
- DCBLD2 (discoidin, CUB and LCCL domain containing 2)
- MAML2 (mastermind like transcriptional coactivator 2)
- HMGA1 (high mobility group AT-hook 1)
- SERPINE2 (serpin family E member 2)
- ZC3HAV1 (zinc finger CCCH-type containing, antiviral 1)
- APBB2 (amyloid beta precursor protein binding family B member 2)
- B2M (beta-2-microglobulin)
- TPT1 (tumor protein, translationally-controlled 1)
- TAS2R14 (taste 2 receptor member 14)
- IGFBP3 (insulin like growth factor binding protein 3)
- SLC35F3 (solute carrier family 35 member F3)
- MAP1B (microtubule associated protein 1B)
- MBD5 (methyl-CpG binding domain protein 5)
- LRRC23 (leucine rich repeat containing 23)
- TFPI2 (tissue factor pathway inhibitor 2)
- KCNQ5 (potassium voltage-gated channel subfamily Q member 5)
- ERRFI1 (ERBB receptor feedback inhibitor 1)
- ZBTB20 (zinc finger and BTB domain containing 20)
- LOC102724023 (glutamine amidotransferase class 1 domain containing 3B)
- TENM4 (teneurin transmembrane protein 4)
- GLUL (glutamate-ammonia ligase)
- PDE4D (phosphodiesterase 4D)
- SOX4 (SRY-box transcription factor 4)
- RPL35A (ribosomal protein L35a)
- TNS3 (tensin 3)
- LOX (lysyl oxidase)
- PRKCA (protein kinase C alpha)
- SPDYA (speedy/RINGO cell cycle regulator family member A)
- PGK1 (phosphoglycerate kinase 1)
- TPI1 (triosephosphate isomerase 1)
- SOX5 (SRY-box transcription factor 5)
- SFRP1 (secreted frizzled related protein 1)
- DNAH5 (dynein axonemal heavy chain 5)
- PKM (pyruvate kinase M1/2)
- HSP90AA1 (heat shock protein 90 alpha family class A member 1)
- LOXL2 (lysyl oxidase like 2)
- P4HA1 (prolyl 4-hydroxylase subunit alpha 1)
- FBN1 (fibrillin 1)
- PDIA3 (protein disulfide isomerase family A member 3)
- ENO1 (enolase 1)
- EGR1 (early growth response 1)
- RABGEF1 (RAB guanine nucleotide exchange factor 1)
- TMEM165 (transmembrane protein 165)
- RPS6 (ribosomal protein S6)
- FNDC3B (fibronectin type III domain containing 3B)
- RASSF8 (Ras association domain family member 8)
- GNAS (GNAS complex locus)
- CTSD (cathepsin D)
- PLCB1 (phospholipase C beta 1)
- TBC1D22A (TBC1 domain family member 22A)
- RPL31 (ribosomal protein L31)
- GPC6 (glypican 6)

Gene list: Capmatinib_SW 900
Capmatinib perturbation in SW 900 cell line (Tahoe Therapeutics)
